28d DOX
Rattus norvegicus, Enrichr library TG GATES 2020

Set type: genes differentially expressed in rat or human cells and tissues after a compound
Resource: https://toxico.nibiohn.go.jp/english/

Genes (625):
2610008E11Rikl, Aacs, Abca8, Abcc2, Abcc6, Abcc8, Abhd13, Abi3bp, Ablim3, Abtb3, Acadl, Acadm, Dap, Acer2, Acot9, Acsf2, Adam6, Adamts7, Adgrv1, Adhfe1, Adora2a, Adora2b, Adra1b, Adtrp, Agpat3,
Aif1, Akip1, Akr1c3, Akr1c3l1, Akr7a3, Aktip, Alas1, Aldh1a1, Aldh1a7, Aldh1l2, Aldoa, Alpl, Ammecr1l, Angptl4, Ankh, Ankrd44, Anks4b, Anp32a, Ap1s2, Apex1, Apln, Apol7a, Apom, Appl2, Aqp11,
Arhgap1, Arhgap21, Arhgap6, Arl4a, Arl6ip5, Arpp19, Arrdc3, Asap2, Asph, Atg16l2, Atosa, Atp11a, Atp13a5, Atp1b1, Atp23, Atp6v0a2, Atp8b1, Axl, B2m, Bbox1, Bcl2l11, Bdh1, Bkgd, Bloc1s5, Bmf,
Bnip3, Brcc3-ps7, Bst2, C10h17orf58, C1h19orf12, C1qtnf1, C2cd2, C2h4orf46, C4bpb, C8h11orf52, C8h11orf71, Ca2, Ca3, Ca8, Carhsp1, Cars1, Cars2, Cav2, Ccdc125, Ccdc80, Ccng1, Cd63, Cd83, Cd99l2, Cdc42ep3,
Cebpd, Cebpz, Cemip2, Cers2, Ces1c, Cfap20, Cgn, Chd1l, Chka, Cklf, Cks1b, Cks2, Cldn10, Clec2d2l2, Clec4f, Clec9a, Clic4, Cln3, Cmtm6, Cndp1, Cndp2, Col18a1, Col1a1, Col1a2, Coq10a,
Cpn1, Crem, Crim1, Cry2, Crybg2, Crym, Csad, Csf1r, Csrp1, Ctse, Cxcl1, Cxcl10, Cxcl12, Cxcl9, Cyp1a1, Cyp26b1, Cyp2d4, Cyp2f4, Cyp2j3, Cyp2t1, Cyp3a18, Cyp3a9, Cyp4a1, Cyp51, Dab1,
Dapk1, Dcp2, Ddc, Ddit4, Dhrs3, Dhrs4, Dnaaf9, Dnajb9, Dpp4, Edc3, Edem1, Eef1e1, Egln3, Lbp, Eif1a, Eif2ak4, Eif4ebp3, Elapor1, Elovl2, Elovl5, Elovl6, Eml4, Enc1, Enpp1, Epb41l1,
Erg28, Ero1a, Erp44, Esr1, Esrrg, Ethe1, Evc, Extl1, Ezr, F5, Fahd1, Fam110a, Fam151b, Fam89a, Fat1, Fbn1, Fcgr2b, Fcna, Fgf1, Fgl1, Fgl2, Fkbp5, Fn3krp, Foxa1, Foxa3,
Foxh1, Fubp1, Fxyd2, Gab1, Gabbr1, Gadd45b, Gas5, Gask1b, Gbe1, Gbgt1, Gga2, Gjd3, Glcci1, Gldc, Gm2a, Gmps, Gnl3, Golt1a, Got1, Gpat4, Gpr146, Gramd4, Grem2, Gsta3, Gstm7,
Gstp3, Gtf3c4, Gucy1b2, Gulo, Gyg1, H6pd, Hao2, Hdac2, Hebp1, Heca, Helz2, Hes1, Hes6, Hmgcr, Hmgcs1, Hsd11b2, Hsd17b10, Hsd17b6, Hsd17b7, Hspa4l, Iars1, Id1, Id2, Idi1, Ier5,
Ifi27l2a, Ifit3, Ifitm3, Ifnar2, Ifrd1, Igf2bp3, Igfbp1, Igfbp2, Igfbp3, Igll2, Igtp, Il1a, Il1rap, Il1rn, Il6r, Il6st, Inhba, Inhbe, Inmt, Insig1, Insig2, Ip6k2, Irf1, Irf2bp2, Irf9,
Jam3, Jchain, Kcna2, Kctd11, Kctd15, Kctd9, Khk, Kiaa0040, Kif3c, KIS2, Klf15, Klf3, Kmt2e, Kng2, Krcc1, Kti12, L3hypdh, Lcp1, Ldaf1, Lect2, Lepr, Letm1, Lgalsl, Lgr4, Lilra5,
Lims2, Lin7a, Lipc, Lman2l, LOC100909491, LOC100910424, LOC100910973, LOC100911030, LOC100912202, LOC100912449, LOC100912602, LOC102546784, LOC102550606, LOC102550824, LOC102554026, LOC134484068, LOC501038, LOC684841, Lpin1, Lrat, Lrp3, Lrrc8d, Lrsam1, Lsm8, Lurap1l,
Ly6e, Lysmd2, Lyst, Macrod1, Mal2, Maob, Mcur1, Mdp1, Me1, Mfge8, Mfsd2a, Mgarp, Mgat2, Mgll, Mgp, Mgst3, Micu2, Mid1ip1, Mims2, Mindy2, Mknk2, Mlxipl, Mmgt1, Mocs2, Mphosph6,
Mpzl2, Mro, Ms4a6a, Msi2, Msmo1, E2f2, Mtmr7, Mtss1, Mup4l1, MUP8, Mvd, Mvk, Mybl1, Nab2, Nadk, Narf, Nat8, Nat9, Ncam2, Ncoa4, Ndc1, Ndrg2, Ndst1, Ndufaf4, Nectin2,
Nectin3, Nek6, Nfat5, Nfe2, Nfib, Nfkbiz, Cbfb, Nhlrc3, Nim1k, Nmrk1, Nob1, Nr0b2, Nr1d2, Nrbp2, Nt5e, Nudcd1, Nudt12, Numb, Nupr1, Nxt1, Nxt2, Oaz2, Obp3, Oplah, Ormdl3,
Osbpl11, P2ry2, Pabpc4, Pak1, Pak1ip1, Paqr7, Park7, Parp4, Pcolce, Pcsk6, Pcsk9, Pdgfra, Pdgfrb, Pdia5, Pdzrn3, Pepd, Per2, Perp, Pex11a, Pex19, Pex5, Pgp, Pgrmc2, Phgdh, Phkb,
Phlda3, Phtf1, Pigc, Pik3c3, Pklr, Pla1a, Pla2g12a, Plec, Pls3, Pltp, Plxnb1, Pm20d2, Pnkd, Pnp, Polg2, Polr1c, Pop7, Ppa1, Ppargc1a, Ppdpf, Ppm1k, Ppp1r14a, Ppp1r3b, Ppp4r2, Ppt1,
Praf2, Prap1, Prcp, Prelid2, Prkaca, Prkcb, Proser2, Prtg, Psmb8, Psmb9, Psmc6, Ptgis, Ptk2b, Ptms, Ptprd, Ptprf, Ptprs, Qdpr, Qpct, Rab32, Rapgef4, Rasgef1b, Rassf3, Rb1, Rbfa,
Rcan1, Rchy1, Retreg1, Rexo2, Rgs16, Rgs4, Rgs5, Rhof, Rig1, Ripk4, Rmdn2, Rnf11l2, Rnf125, Rnf128, Rnf141, Rnf19a, Rnft1, Rnpc3, Rpp21, Rrbp1, Rxrg, S100pbp, S1pr2, Sall1, Scd,
Scly, Scn1b, Sdad1, Sectm1b, Serpina11, Serpina6, Serpina7, Sfpq, Sh3bp4, Shc1, Shld2, Siae, Siah2, Skil, Slc13a4, Slc17a4, Slc1a4, Slc20a1, Slc23a2, Slc25a17, Slc25a25, Slc25a48, Slc25a51l1, Slc26a1, Slc29a1,
Slc34a2, Slc38a2, Slc39a14, Slc44a1, Slc44a2, Slc9a9, Slfn3, Smarca5, Smim24, Smoc1, Smtn, Smyd2, Snx5, Socs2, Sord, Sorl1, Sox4, Sphk2, Spin2b, Spink1, Spon2, Spsb1, Sqle, Sqor, Srpk2,
Srpx, Ssx2ip, St13, St3gal1, St6gal1, Stab2, Stac3, Stat1, Stat3, Steap3, Stx2, Sult1e1, Sult2a6, Sult2b1, Suox, Taf4b, Tap1, Tap2, Tbl1xr1, Tcea3, Tcf19, Tek, Tent5c, Tex2, Tfec,
Them7, TIC1, Tkfc, Tle1, Tmbim7, Tmem144, Tmem38b, Tmem39a, Tnfrsf9, Tob2, Tomm20, Tor3a, Tpgs2, Tra2a, Trak1, Trappc9, Trib3, Trim14, Trim26, TRIM34B, Trim5, Trmt61a, Tsc22d1, Tspyl4, Tsr1,
Ube2h, Ugt2b34l1, Utp14a, Vps37b, Vsig10, Washc4, Wasl, Wdr12, Wrnip1, Xiap, Xk, Xpnpep2, Ypel5, Zan, Zbtb5, Zdhhc2, Zfp354a, Zfp420, Zfp68, Zftraf1, Zmat3, Zmiz2, Zmym1, Znrf2, Zscan5b
